Gene list: Bcl11B Cd4 Cd8 Thymocytes GSE90134 2
Species: Mus musculus
Database: Enrichr library RNAseq Automatic GEO Signatures Mouse
Study: GSE90134
Set type: genes differentially expressed between conditions of a GEO RNA-seq study

Up-regulated or higher (250):
Zfp541, Pbxip1, Rhoq, Rab27a, Evi5, Pam16l, Trim26, Wdr77, Dennd3, Mgrn1, Scn5a, H2-K2, Bcl9l, Cry2, Pnpla2, Fnbp1, Ypel3, Flnb, Tle2, Il18r1, Abca3, Cdc25b, Ankrd39, Heyl, Scml4,
Cyth1, Shisa2, Ms4a1, GM20425, Orai3, Heg1, Cracr2a, Stk10, Tox2, Gm2420, Itga9, Atf6, Tor4a, Rundc1, Tmem62, Plekhg3, Nsmaf, Setd4, Birc3, Flt3l, Unc119, Runx3, Pdgfrb, Sema4f, Fcho1,
Foxo1, Gpr183, Rarg, 2900026A02Rik, L2hgdh, Stat3, Unc13d, Rapgef3, Lrrk2, Agpat3, Thtpa, Mical2, Slc41a1, Socs6, Dusp10, Dab2ip, Gmip, Ppp1r12c, Agrn, Arhgef5, S1pr1, Mprip, Ccdc117, Macir, Khnyn,
Gimap5, Rnf216, Ighd, Nfkb1, Ppp2r5a, Dgkd, Dennd6b, Sft2d2, Zfp870, Sh2b3, Snx19, Abcc1, Jdp2, S1pr4, Sirt3, Tcirg1, Tmprss3, Itgb7, Cxcr5, Prr5, Shisal2b, Fbxo27, Icam1, Hacl2, Eng,
Dhrs11, Nadsyn1, Il9r, P2rx7, Tmem150b, Trafd1, Kif13a, Akap7, Preb, Fam43a, Pitpnm1, Rabep2, Elovl5, Chdh, Pigl, Cotl1, Ldlrap1, Tcp11l2, Irak4, Zfp623, Actn2, Dennd2c, Abtb1, Tifa, Phldb3,
Gna11, Katnip, Smad3, Tnfrsf25, Agtrap, Gpsm1, Lmo4, Pecam1, Tap2, Eya2, Kif13b, Sigirr, Akna, Zbtb7b, Tmem243, Mllt6, Adamts10, Unc93b1, Nog, Flcn, Slc4a2, Smpdl3a, Matk, Slc43a2, Jak3,
Plcg1, Tecpr1, Nmrk1, Rinl, Parp8, H6pd, Cables2, Zfyve28, Gm14519, Khdc3, Arl4d, Emilin1, Slc22a15, Tmbim4, Pomk, Trim58, Bsn, Syde1, Slc37a3, Kif5c, Slamf6, Pomt2, Xkrx, Pced1a, Trim14,
Slc25a53, Rptor, Ndst2, Polr1b, Phaf1, Vcl, Orai2, Appl2, Acp3, Gpd1l, Ubash3a, Vwa8, Tle6, Gtf2ird2, Cpeb1, Slc11a2, Atxn1, Hecw2, Rsad1, Adgre5, Gyg1, Nrros, Camk2b, Ganc, Peli2,
Ankrd23, Rab11fip1, Tbx19, Il12rb1, Sytl1, Armcx2, Comt, Ramp3, Gm12254, Spsb2, Cgrrf1, Ccdc157, Dpy19l1, Cd82, Vps54, Nfatc2, Zfpm1, Sytl3, Klhl25, Rpl15-ps3, Tirap, Chkb, Tuba8, Man2a1, Ikbke,
Farsa, Telo2, Aatk, Il12rb2, Klhdc2, Syk, Atg16l2, Il17rb, Akr1b10, Dhx33, Lax1, Tas1r3, Mroh1, Inppl1, Lpcat4, Rab37, Xrcc6, Gm33707, Mxd4, Ceacam16, Exd2, Slc35b4, Arvcf, Mrgpre, Rassf2

Down-regulated or lower (250):
Ca2, Tdrd5, Pif1, Cep128, Orc6, Hmmr, Tacc3, Ptms, Nop58, Rnaseh2b, Zwilch, mt-Co1, Pdk1, 2610318N02Rik, Sgo1, Ckap2l, Septin7, Fignl1, Tipin, Ccnd3, Gas2l3, mt-Co2, Fancd2, Dnajc2, mt-Nd5,
Rad21, Poc1a, Gpat3, Snn, Hsd11b1, Arc, Tuba1a, Depdc1a, Azin1, Tnfaip8l1, Rnf168, Ttk, Ctc1, Agfg2, Cdkn2c, Nuf2, Cd24a, Ckap5, Arhgap11a, Bcat2, Iqgap3, Gtse1, Kif2c, Carnmt1, Kif14,
Hmgn2, Bex3, Ncapg, Psrc1, Dnttip2, Anln, Ccnb2, Hmgb2, Gm6136, Tubb4b, Gmnn, Chek1, Cbx3, Slc16a1, Krcc1, Vma21, Rbm38, Lrrc40, Ola1, Ube2c, Ccne2, Gpsm2, Eif2ak3, Cdca3, Hells,
Lmnb1, Ska2, Sapcd2, Rpia, Ncaph, Gm7367, Eif5b, Gapdh, Ndc1, Prelid3b, mt-Nd1, Tax1bp1, Lyar, Smc2, Cd28, Pla2g12a, C1qc, Fbxo5, Gm13237, Ddias, Gm8797, Cyp2d22, Fzr1, Ybx1, Ccdc34,
Cdkn3, Nemp1, Atp5if1, Itga6, U2af1, Kbtbd6, Cenpa, Diaph3, Neurl1b, Kif18a, Mylpf, Pdik1l, Kif18b, Rgcc, Prr11, Pik3r3, Ezh2, Tdrp, Cmpk1, Cenpm, Esco2, Cenpw, Dek, Gstcd, mt-Atp6,
Pclaf, Sall2, Exosc9, Kif23, Stk26, Cenpk, Fanci, Map3k8, Scoc, mt-Nd2, Tpx2, Hoxa7, Zfp367, Kif15, Tceal9, Ccnb1, Nucleolin, Sap18b, Dusp6, Knstrn, Cep55, GM13225, H2ax, Rab11fip4, Cip2a,
Usp1, Traf4, Kif4, Kbtbd7, Kmt5a, Ckap2, Ddah2, Nudcd2, Slc12a2, Rbl1, Cdc25c, Tpgs2, Bora, Ppp1cb, Gm10053, mt-Nd6, Timeless, Nusap1, Cks1b, Eif2s2, Gm21596, Trav3d-3, Ada, Nphs2, Sec62,
Spsb1, Rad18, Mad2l1, Hnrnpd, mt-Cytb, Incenp, Myof, Fscn1, Ccdc92, Errfi1, Reep4, Dhcr24, Spc25, Sox4, Anp32e, Cdk1, Cdc20, Cdca2, Pola1, Dlgap5, Kifc1, Hmgb1, Gins1, Kif20a, Aurka,
Dkc1, Lonrf3, Sdc3, Snrpd1, Srfbp1, Wee1, Jade1, Parpbp, Hmgb3, Cenpl, mt-Nd4l, Rtkn2, Ncapd2, Nucks1, Birc5, Zfp617, mt-Nd4, Larp7, Hmgn5, Hnrnph2, Hnrnpa1, Cdca8, Mastl, Mns1, Ect2,
Ndc80, Tmie, Srbd1, Nsmce1, Ptma, Troap, Rala, Plk1, Rmnd5a, Pmf1, Pimreg, Melk, Pax7, Eme1, Ndufa1, Ccdc25, Tuba1c, Mphosph10, Trav3n-3, Spcs3, Plk4, Pdap1, Nek2, Anp32b, Arhgap19
